Organism: Rattus norvegicus
Source: Enrichr library DrugMatrix
Set type: genes differentially expressed in rat or human cells and tissues after a compound
Resource: https://ntp.niehs.nih.gov/drugmatrix/

Up-regulated or higher (284):
Papss2, Jup, Tagln2, Dis3l, Slc6a8, Furin, Serbp1, Tcp1, Ndufa3, Slc44a4, Gda, Vdac2, Lzts2, Nup93, Psme2, Aldh18a1, Serpini2, Wdr11, Ndufa5, Cdh17, Cpa1, Enpp3, Psmc2, Nap1l4, Gpr21,
Maf, Vps51, Camk2b, Swi5, Taldo1, Nr1h4, Ythdf1, Gpcpd1, Wfdc2, Rrp7a, Kmt5c, Espn, Scnm1, Eef2, Bckdhb, Chd4, Adh1c, Slc19a1, Ndufs7, Mrpl42, Itpa, Ttc1, Ceacam9, Samm50, Odc1,
Ezr, Abi1, Shmt2, Fkbp11, Vamp4, Tubb4b, Dohh, Wbp1l, Pgap6, Rpl6, Ankmy2, Cipc, Rpl39, Gpat4, Gstt3, Mavs, Comtd1, Mvd, Cdhr5, Apobec1, Arap1, Itpr3, Atp5f1d, Grik5, Hcfc1r1,
Fuom, Gsta2, Bola1, Ldhal1, Psmd2, Ywhah, Scamp2, Larp4b, Dync1li2, Atosb, Park7, Tff3, Pmvk, Cuta, Psmd3, Ethe1, Src, Apoe, Polr2i, Cln6, Tspan1, Mpnd, Tln2, Rnasel, Trpv6,
Nupr1, C13h1orf116, Tmed9, Cbfb, Tmem176a, Ssr2, Slpi, Mrps5, Tbce, Myo9b, Ap2m1, Asic3, Copz1, Stt3b, Myh11, Ada, Cpt1a, Slc40a1, Ddx1, Mrpl21, LOC679725, Banf1, Ibsp, Tagln, Cox14,
Atp6ap2, Usp5, Sptlc1, Tmem256, Ppa1, Rarres2, Abcb6, Atp1b1, Dhrs1, Prdx1, Sycn, Pabir1, Trappc1, Cavin3, Psmb10, Acadvl, Arrdc1, Eif3h, Gars1, Ctla2a, Clps, Calm3, Psmb3, C1qbp, Msl2,
Pla2g1b, Ctdsp1, Txnip, Sparcl1, Prr13, Per1, Glul, Pgm5, Isyna1, Trim28, Eif4a1, Cldn3, Pdlim3, Ddx24, Dnpep, Baat, Rps11, Mrpl16, Mif, Ubl4a, Hmox1, RGD1563521, Rnf19a, Sf3b2, Ugdh,
Plpp2, Abhd8, Hmga2, Ubr4, Rab11a, Nsun2, Tpm2, Mvk, Cela1, Smtn, C13h1orf115, Fcf1, Cops4, Tff1, Rps15, Amigo3, Nedd8, Hip1r, Cdk11bl1, Scn7a, Sdhb, Srrm2, Cops9, Hmgn1, Flna,
Atp2b1, Akr1b15, Lamp1, Mrpl43, Alas1, Usp3, Htra1, Micos10, Cideb, Cxxc5, Zdhhc16, Dyrk2, Minpp1, Prap1, Col6a3, Adam15, Klf4, Atp9b, Wdr18, Mcrip2, Cyp51, Cyb5a, Dgat1, Ndufb8, Sumo3,
Cnn1, Ccdc47, Rhog, Phpt1, Coq7, Gnb1, Eif2s1, Tomm22, H1f0, Pmm2, Ghdc, RGD1564906, Mrpl17, Diaph1, Ddc, Cox19, Ndufa10l1, ELA2, Plbd2, Acy1, Nudt16l1, Eln, Cib1, Etf1, Mpp1,
Rexo2, Cldn7, Pop7, Msrb1, Sparc, Skap2, Trnt1, Tns1, Ucp2, Tardbp, Sult2b1, Kcna2, Ip6k1, Psma4, Baz1b, Psmc4, Slc4a4, Akr7a3, Pan3, Mrps9, Tmem134, Plec, Mrps12, Emc10, Wbp2,
Tsc22d4, Trim27, Rnpep, Sod2, Tsen34, Katnbl1, Fam162a, Akr1a1, Dab2ip

Down-regulated or lower (316):
Atp5f1a, Ctsc, Atp6v0b, Atp5mf, Snrpel1, Cept1, Fos, Tspan8, Rnh1, Ythdf3, Psma6, Hipk1, Arf4, C17h6orf62-ps1, Cd36, Picalm, Atp5mc2, Ivns1abp, Arfgap3, Otc, Tmem97, Slc31a1, Cyp1a1, Timm23, Krcc1,
Fabp2, LOC685548, Chchd3, Khdc4, Coxfa4l3, Tpm4, Bpnt1, Oas1k, Cox5a, Camk2n1, Rpl10a, Eci3, Stk10, Mrpl53, Ube2b, Cyp3a18, Tmem86a, Kansl1l, Tacr1, Tmem183a, Jchain, Rbm39, C1galt1c1, Eef1b2, Rhoa,
Plaat3, Bri3, Rrbp1, Tuba1b, Ybx1, Dapk1, Hsbp1, Canx, Tmod3, Eif2s2, Arhgap18, Ccz1, Ciao2a, Maob, Cyb5b, Timm10, Mpc1, Pole4, Atp5pb, LOC100910973, Txn1, Upp1, C5h1orf210, Cs, Reep6,
Prdx2, Enpep, RT1-Da, Cycs, Pcbp1, Cdh1, Arf5, Txndc12, Myh9, Nptxr, Mgst1, Vps29, Rab5a, Pawr, Plekhb2, Hspa5, Rack1, Ccni, Lgals2, Cdc42, Hacd2, Rps10, Epcam, C1qa, Tfg,
Inhbe, Hadhb, Dlg1, Rps8, Agpat2, RGD1561181, Exosc5, Cgref1, Nudt4, Rpl10, Sar1b, Ndfip1, Hpgd, Acox1, Nlgn2, Psma2, Tm4sf4, Rps20, Calm2, Adtrp, Pgk1, Acsl3, Btbd1, Eif5, Zg16,
Stard7, Gdi2, Acsl5, Uso1, Ugp2, Pef1, Dhrs11, Perp, Slc25a3, Ran, Frk, Pfdn5, Kiaa1191, Cand1, Hspe1, Ap1ar, Rhoc, Acaa2, Rab6a, Slain2, Lamp2, Glod5, Comt, Mrpl9, Rab5if,
Memo1, Ccl2, P4hb, Rps17, Rheb, Ltap1, Tpt1, Cubn, Fth1, Cyp3a9, Rnaset2, Fgf9, Itgb1, Scarb1, Retsat, Acp5, Pdcd6ip, Srsf11, Ppp2ca, Nubp1, Stap2, Rpsa, Cul3, Thada, Tfrc,
Hopx, Tmed7, Wsb2, Rps5, Gnai3, Pdia4, Pnrc2, Smim14, Cyp17a1, Itm2c, Sccpdh, Acta2, Tmem205, Gk, Hnrnpa1, Mrps7, Hsd17b6, Nnt, Apoa1, Eef1e1, Med21, Cmbl, Cd63, Commd6, Cope,
Ndufs2, Atp5mc1, C1h11orf58, Dek, Rps3a, Dgat2, Sypl1, Nudt21, Fbxl5, Ppp1cc, Ranbp9, Cfl1, G3bp2, Atp5mc3, Gabarap, Dpp4, Sdhd, Tmed2, Brox, Pisd, Psma1, Ugt2b15, Cltc, Vmp1, Idh3g,
Slc3a1, Zfp36l1, Dnase1l3, Nme2, Rps19, Kdelr2, Mrpl15, Mrfap1, Plin3, Npm1, Bet1, Rpl29, Hnrnpf, Hmgb2, Nfe2l2, Pgrmc1, Aadac, Selenof, Rtcb, Ctss, Selenop, Cnih4, RT1-DMb, Sert1, Prelid1,
Rab11b, Dcn, Slc46a1, Tbca, Fabp1, Cr1l, Pecr, Dpyd, Hsd17b2, Ube2j2, Hikeshi, Pon2, Derl1, Lyz2, Btf3, Sec22b, Hspa8, Ndrg1, Postn, Chmp5, Mat2b, Hnmt, Sephs2, LOC366772, Pycard,
Xdh, Cdc50a, Spcs3, Ceacam1, Adora3, UGT1A6, Copg1, Atp5po, Hrg, Casp1, Ciao2b, Akr1c14, Rb1, Selenom, Ap3m1, Pgam1, Suclg1, Babam2, Pnp, Casp7, Muc13, Tmbim6, Ephx2, LOC120102456, Si,
Popdc2, Mgat2, Mal2, Selenoh, Cox7b, Cmpk1, Tm9sf2, LOC120101643, Uqcrc2, Dstn, Zfp36, Scn4a, Rpl12, Aldh3a2, Snw1, Dynll1

Set: Loperamide-47 mg/kg in CMC-Rat-Intestine-3d
